TP53 (DataSet_01_11)
Homo sapiens, KnockTF

Method: differential expression after knockdown or knockout of a transcription factor or cofactor; direction is not given

Most changed genes, in the source's order (500):
CXCL14, CXCL8, FPR1, EDN1, EPB41L5, RASGRP1, PSG7, AHR, CSF2, CAVIN3, EVI2A, TXNIP, DIO2, VCAM1, APBA2, PSG5, GNLY, FOLR1, DNER, CXCL3, CCIN, SERPINA3, WWOX, MMP3, KDR,
PTX3, PLAC8, TNNT1, LAPTM5, EDNRB, ALOX12, BPIFA1, SLC40A1, FGF14, EVI2B, CDH13, MME, ARHGEF10, COLEC12, CA8, MAPT, KCNJ8, SLC12A7, SLC5A5, SERPINA5, CA9, COL19A1, LRP1, SALL3, CTLA4,
SNAI2, SLC12A1, TP53, CPT1C, HSD3B7, FST, THBS4, AZGP1, ROPN1, CARD14, ADGRB2, PTGIS, SEMA5A, CYP1A1, JAG2, CDH19, SEMA3E, SELENBP1, EPHB6, CNTFR, VIT, PALM, IL17RB, MLC1, GALNT9,
GNAT1, ACTG2, FYB1, UBR1, CYP2S1, PCDH20, KCNJ15, CCL7, RYR3, RGS20, MLPH, TYR, DPP4, GZMB, KLF3-AS1, C3, PTPRZ1, SLC9A1, PSG9, PCDHB1, CCN2, OR1E2, BSPRY, H4C13, TRIM29,
CCL27, GNG3, CD1B, PADI3, SCGN, DHRS2, P2RY12, RNF32-DT, HTR3A, HP, DLL1, CXCL2, ASCL1, HEPH, PRPH, LRP2, PSG2, CHL1, DAO, MYH11, GRAP2, GYPA, CACNA2D1, IL1RAPL1, VEGFC,
C1QTNF1, SPARCL1, EPHA4, SLC2A10, S100B, SOCS3, CPA4, SCG2, BDKRB1, F2R, ID2, APOC2, NKX3-1, MFAP2, INHBA, VIL1, PRKCZ, ART3, LDLRAD4, SERPINE1, MPP2, HGD, SPMIP6, SAA2, PKDREJ,
THBS3, SPRR3, MS4A5, SGPP2, TAS2R3, CCKAR, IL1A, PGM5, COL27A1, RETN, C14orf132, NCALD, AZU1, BAAT, RGS1, GDAP1L1, SLC14A1, APCDD1, ETS2, IGSF9, TP53TG1, FGFR3, SCN4B, B3GAT1, SLC27A3,
RGS4, CRYGS, EEF1A2, ROR1, IL11, PTGER4, TMC3, NMNAT2, SLC9A5, CDH12, LDHD, IGF1, SYTL5, VN1R1, KLHL6, YBX2, CDH1, TREH, MUSK, LGI4, TOM1L2, CA11, CAVIN2, MOCS1, NR5A1,
TEX12, CPNE6, SCARF1, DPYSL3, MMP2, LMOD1, SPATA1, NEFL, MIA2, SNCAIP, PRDM5, NR5A2, FGF10, ALDOC, C6orf136, TCL6, EPHB3, KMT2D, FBP1, PDE9A, TRIM9, PLEKHB1, IRX4, MYC, SYT4,
TGFB3, THBS1, KCNN4, KRT17, FANCF, PDE6B, UGT2B11, SELP, MAP3K7CL, TMPRSS5, NOX3, NEURL1, PRSS8, LBH, AJUBA, FGF7, SERPINB8, DUSP4, CSN3, MMP19, MGC16142, MS4A7, CNBD2, THEMIS2, HOXB5,
LMX1A, S100A1, CA4, AGT, MAP10, APOL4, SLC6A5, FOXI1, CXCR4, LY6G6D, DYNLT2, F2RL1, CLK2, WASF3, PLA2G4A, FCN2, EPHA7, ENPP2, SLC5A2, SGCG, HEY1, EBF2, AOX1, AMBP, FGF16,
HMOX1, UCN, CA3, HDC, TBX19, POU3F1, SPINK4, FBN2, DNMT3L, PAPSS2, PTN, NCAM2, CHI3L1, AKAP5, EFEMP1, CTSV, MYBPC2, GABRR2, CCL20, DAPK2, PCYT1B, SLC26A4, BPIFB1, CPA2, CYP1A2,
ETS1, RRAGD, EYA1, MDK, RHBDL2, SCN2B, WRN, CLCA2, ABCD2, CCL4, G0S2, LPXN, PRRG1, TDRKH, HNF4G, CYB5R2, RP2, ITGA7, PREP, SCNN1B, GAN, CAMKK1, NKX6-1, SPINK5, BCAR3,
PANX3, EHF, TFEC, COL13A1, PDE1B, B3GALT5, PPP2R2C, S100A13, SPINT1, GRIN2A, GPR26, H2BC21, CACNG4, PLEK2, EPB41, CYP4F3, SMARCD3, SLC22A4, NPY5R, ID3, POU3F2, DBP, H2AJ, TGFBI, DAB1,
APOBEC3B, IL12RB1, PTGER2, SPACA9, GAS8-AS1, PDGFRA, RAD18, NEIL1, CD5, ANXA9, LHX1, CUL4B, CLDN1, SLC17A4, ADAMTS19, MDGA1, KCNH1, SEMA4F, PART1, SERPINB12, CCL23, TNFRSF11B, LYL1, WNT7A, HHLA2,
PRLR, CHORDC1, SELENOP, LOXL4, CHRM3, GPRC6A, MRPS30, DPT, ACRBP, PRDM12, ADAMTS16, TRAF5, FBP2, PIK3CD, CACNA1I, BIRC3, CHIT1, PSPN, TIAM2, ADAM12, TGFBR1, ANKH, HIVEP1, S100A4, HDGF,
AVPR1B, CELSR2, KCNH5, GPR21, SERPINA4, ABL2, TNFRSF10C, SLC1A4, ANPEP, ZKSCAN8, NPTX1, CKB, GJA10, EPHB4, RLN1, GCKR, CD9, CD1C, STOML3, SLC24A3, TEKT2, PGF, FLI1, GMDS, NECTIN3,
TCF4, KIF25, PTPN11, FN3K, SERPINA1, AQP7, A2M, PCDH12, KLK1, LCP2, H2AC21, NAXE, ALDH8A1, LILRB1, LHPP, PTPRJ, RPS27, PCDH7, CD5L, EEA1, TIGD6, WNT10B, KCNN2, FAF1, ZNF354C,
HLA-DQA1, PMVK, PLP1, GABRG3, MMP16, EFS, OMG, MLANA, PIK3AP1, GDF5, FZD2, GUSB, KRTAP3-3, NME3, CXCL5, HS3ST5, ASIC1, COL12A1, RTN2, SPTBN5, PPP1R14C, CYP4F12, C1orf21, GRIA1, MMP13,
CYP4Z1, SLC31A2, ADCYAP1R1, CDX1, ITGBL1, TRPV4, NR1I3, LENEP, DNAI1, GPRC5B, FBXW2, KRTAP1-1, GNAZ, PBXIP1, HMGCS1, TNFRSF13B, PDE7B, NOVA1, DCC, FSD1, FOXD2, BAG2, SUPT3H, HLA-F, CDH3
